Set: Alisertib
Species: Homo sapiens
Database: Enrichr library LINCS L1000 Chem Pert Consensus Sigs
Set type: genes differentially expressed after treatment with a drug or compound
Resource: https://maayanlab.cloud/sigcom-lincs/#/Download

Up-regulated or higher (242):
ABCC3, ACSF2, ACTN4, ADAM10, AGR2, AGRN, AHNAK, ALOX5AP, AMOTL2, AMZ2, ANXA1, ANXA9, APOBEC3B, APOD, AREG, ARF3, ARMCX2, ATP9A, BASP1, BAZ2B, BCL3, BEX1, BEX4, BRINP1, BTG1,
BTG2, C1RL, CA12, CAMK2N1, CAST, CCNG2, CDA, CDC20, CDC50A, CDK19, CDKN1A, CEACAM1, CEACAM7, CES2, CHD7, CHMP2A, CITED2, CLCA2, CLCA4, CLIC3, CNIH4, COL4A5, COL4A6, COL9A2, CP,
CRABP2, CRYAB, CSAD, CSGALNACT1, CSNK1D, CST1, CX3CL1, CX3CR1, CXADR, DDB2, DDIT4, DGKA, DNAJB2, DSP, EFNA1, EIF4G3, ELF5, ELMO1, EPS8L2, ERBB2, ERBB3, ERBB4, EXOC7, FAM13A, FAS,
FBN2, FCGBP, FDXR, FHL2, FKBP1A, FLNB, FLRT3, FNDC3B, FOSL2, FOXO4, GABRP, GADD45A, GBP2, GOLGA8H, GPSM3, GRN, GSE1, GSTM3, HMG20B, IER5, IGF1R, IGFBP6, IGSF3, INAVA, IRS2,
ITGA3, ITGAM, ITPRID2, JCHAIN, JUP, KDM5B, KIF20A, KLF9, KRT14, KRT15, KRT17, KRT18, KRT23, KRT7, KRT81, KYNU, LAMA5, LAMB1, LAMC2, LDOC1, LMNA, LRP10, LRRC8D, LY75, MAGEA3,
MAGEA6, MAGED2, MAST4, MET, MINK1, MLLT3, MNT, MS4A12, MVP, MXI1, MYH9, MYO6, MYOF, NAV2, NBR1, NDRG1, NR4A2, OBSL1, OGA, OLFM4, OPRPN, ORAI3, OXTR, PADI2, PAM,
PAN2, PCK1, PDCD4, PDGFC, PDZK1IP1, PEG10, PIP, PLAAT3, PLCB1, PLCB4, PLK2, PLXNB2, PNMA8A, PNRC1, POLD4, PON2, PRAME, PROM1, PRSS23, PTX3, PYCARD, PYGL, RAB13, RALGDS, RBM47,
RBP4, REEP5, RFX5, RNF167, RPS27L, S100A11, S100A12, SAMSN1, SCGB1D2, SCGB2A2, SCPEP1, SESN1, SFRP1, SH3BGRL, SIK1, SIRT3, SLC16A4, SLC1A1, SLC26A2, SLC2A3, SLC35E2B, SLC4A4, SLC67A1, SLPI, SMAD3,
SOX10, SPATA20, SSX1, STAT6, STC2, STK26, STUB1, SYT17, TACSTD2, TARBP1, TFF1, TFPI2, TM4SF1, TNFRSF10B, TNIP1, TNS3, TOB1, TP53I3, TPBG, TPD52L1, TPP1, TRIM22, TRIM44, TRIP6, TSKU,
UBE2Z, UGDH, UGT2B17, VEGFA, VGLL4, VTCN1, WDR26, WDR45, WDTC1, XPC, YPEL5, ZIC1, ZMAT3, ZMYM2, ZMYND8, ZNF580, ZYX

Down-regulated or lower (245):
ABCC5, ABHD10, ABHD3, ACAT2, ACOT7, ACTL6A, ADH1B, AEBP1, AHCY, AHSA1, AKR7A2, AKR7A3, ALDH1A1, ALDH1A2, ANOS1, ASF1B, ASPN, ATAD2, AURKB, BLM, BRCA1, BRIP1, BRIX1, C7, CACYBP,
CASP2, CCL19, CCNE2, CD99, CDC25A, CDC45, CDC6, CDC7, CDCA4, CDK1, CDK2, CDT1, CENPM, CENPN, CENPU, CHAF1A, CHAF1B, CHEK1, CHEK2, CLGN, CLU, COL10A1, COL3A1, COL6A2, CTNNAL1,
CXCL1, CYB5A, CYP51A1, DBF4, DCLRE1C, DCN, DCTPP1, DHCR24, DHCR7, DHFR, DNA2, DNAJB1, DNAJC9, DONSON, DPYSL3, DSCC1, DSN1, DTL, DUT, E2F8, EAF2, EBP, ECM2, EIF5A, EMX2,
ENPP2, EPHB2, EXO1, EXOSC8, EXOSC9, EZH2, FABP5, FADS1, FADS2, FANCA, FANCG, FANCI, FBXO5, FEN1, FGFR3, FKBP14, FKBP5, GCH1, GINS1, GINS2, GINS3, GINS4, GMNN, GPN3, GPNMB,
GTPBP8, GUCY1A1, HADH, HAT1, HAUS7, HBB, HELLS, HMGCS1, HNRNPAB, HNRNPL, HOPX, HS3ST2, HSPA14, HSPH1, IDH2, IDH3A, IDI1, IER3IP1, IFRD2, IL1R1, INSIG1, INTS7, KCTD12, LAMP5, LUM,
LYZ, MAD2L1, MCM10, MCM2, MCM3, MCM4, MCM5, MCM6, MCM7, MCOLN1, METRN, MMP12, MORC4, MOXD1, MRPS12, MRTO4, MSMO1, MTERF3, MTHFD1, MYBL2, NCAPD3, NIP7, NQO2, NSDHL, NUSAP1,
NUTF2, NXT1, OAT, OAZ1, OIP5, ORC6, P2RX5, PAK1IP1, PAQR3, PARP2, PDLIM3, PDSS1, PGC, PHTF2, PLN, PMP22, POLA1, POLD1, POLE2, POLE3, POLR3K, POP7, PPID, PPIF, PPP2R3C,
PRDX2, PRIM1, PRIM2, PRMT1, PSMC3, PSMC3IP, PSMG1, PSPH, QDPR, RAD51, RAD51AP1, RAD54B, RAD9A, RAMP1, RANBP1, RBM3, RBP1, RFC2, RFC3, RFC4, RFC5, RFWD3, RMI1, RNASEH2A, RPP30,
RRM1, SCD, SCML1, SCML2, SDF2L1, SERPINF1, SFRP4, SFTPC, SHCBP1, SHMT2, SIVA1, SLBP, SMCO4, SNCAIP, SNRNP25, SORD, SPARCL1, SPC25, SQLE, SRM, SSR3, STT3A, SUV39H1, TFRC, THOP1,
TIAM1, TIMELESS, TIPIN, TMEM176B, TMEM38B, TMEM97, TMPO, TOR3A, TSPAN8, TUBB2A, TXNDC9, UBE2N, UBR7, UFD1, UNG, USP1, VRK1, WDR76, ZWILCH, ZWINT
